Organism: Homo sapiens
Source: Enrichr library LINCS L1000 Chem Pert
Set type: genes differentially expressed after treatment with a drug or compound
Resource: https://clue.io/

Up-regulated or higher (71):
EIF3M SH3BP5 GADD45B EPS8L2 CD3E EHD3 STIMATE CD44 HNF4G GTF2H3 TCP11L1 ALPK1 JUN ASS1 CCR9 ZXDC DUSP5 CCL25 FAIM MAP2K2 ZXDB ACACA ABHD2 TCOF1 ERAL1
BTBD3 SYK BZW1 ARHGAP19 AP1M2 CD300A NOX4 AP3D1 PPP1R17 STUM CALU PLCE1 ITPR1 JPT2 CEP76 CARMIL1 GRN PTPRF TANK ABCA4 NKAPD1 DHRS12 DKFZP434A062 KRT10 ADCK2
CCDC106 MPC2 BIRC2 UTP25 AK2 ZWINT ENSA PAX4 DCK CACNG4 ADH5 BHLHE40 GHR TRIM13 GTF2E2 CAT CTDSP2 EPS8L1 HNRNPA3 FLJ42627 CCDC81

Down-regulated or lower (33):
AK2, ASB1, ATP8B4, BAIAP3, CCL17, DAXX, ERAP1, GNAT1, HAVCR1, ICAM1, KIF14, LOX, MTCL1, MYL9, NPEPL1, NT5DC2, PDE4DIP, PLP1, PPP1R14B, REEP4, RPA1, RREB1, SATB1, SOX11, STAT5B,
TSPAN4, UBE3C, ZNF783, ZNF787, ZNF79, ZNHIT2, ZNHIT3, ZNHIT6

Gene set: CPC008 MCF7 6H-vu0418947-2-10.0
